LJP006 HS578T 24H-palbociclib-10
Homo sapiens, Enrichr library LINCS L1000 Chem Pert

Set type: genes differentially expressed after treatment with a drug or compound
Resource: https://clue.io/

Up-regulated or higher (56):
- CFB (complement factor B)
- IFI27 (interferon alpha inducible protein 27)
- STK10 (serine/threonine kinase 10)
- CALD1 (caldesmon 1)
- COMP (cartilage oligomeric matrix protein)
- PLK2 (polo like kinase 2)
- TFPI (tissue factor pathway inhibitor)
- SLC2A3 (solute carrier family 2 member 3)
- ISG15 (ISG15 ubiquitin like modifier)
- CCND2 (cyclin D2)
- GUK1 (guanylate kinase 1)
- TRIM22 (tripartite motif containing 22)
- IFITM2 (interferon induced transmembrane protein 2)
- CTH (cystathionine gamma-lyase)
- ADAMTS1 (ADAM metallopeptidase with thrombospondin type 1 motif 1)
- CYP2B7P (cytochrome P450 family 2 subfamily B member 7, pseudogene)
- H2AC6 (H2A clustered histone 6)
- PRKCH (protein kinase C eta)
- VAMP8 (vesicle associated membrane protein 8)
- TIMP3 (TIMP metallopeptidase inhibitor 3)
- CXCR4 (C-X-C motif chemokine receptor 4)
- PCSK6 (proprotein convertase subtilisin/kexin type 6)
- DUSP1 (dual specificity phosphatase 1)
- IFI44L (interferon induced protein 44 like)
- MFAP5 (microfibril associated protein 5)
- LOX (lysyl oxidase)
- TARP (TCR gamma alternate reading frame protein)
- FKBP11 (FKBP prolyl isomerase 11)
- TNFSF10 (TNF superfamily member 10)
- ABCC5 (ATP binding cassette subfamily C member 5)
- IFITM1 (interferon induced transmembrane protein 1)
- MIR22HG (MIR22 host gene)
- ATF3 (activating transcription factor 3)
- ASNS (asparagine synthetase (glutamine-hydrolyzing))
- ROBO1 (roundabout guidance receptor 1)
- H2BC5 (H2B clustered histone 5)
- COL11A1 (collagen type XI alpha 1 chain)
- DNAJB9 (DnaJ heat shock protein family (Hsp40) member B9)
- XAF1 (XIAP associated factor 1)
- POLR1D (RNA polymerase I and III subunit D)
- FILIP1L (filamin A interacting protein 1 like)
- TCIM (transcriptional and immune response regulator)
- PCCA (propionyl-CoA carboxylase subunit alpha)
- BRD2 (bromodomain containing 2)
- ANXA4 (annexin A4)
- OBSL1 (obscurin like cytoskeletal adaptor 1)
- SLC30A1 (solute carrier family 30 member 1)
- YPEL5 (yippee like 5)
- XIST (X inactive specific transcript)
- NMRK1 (nicotinamide riboside kinase 1)
- LIMS1 (LIM zinc finger domain containing 1)
- TXNIP (thioredoxin interacting protein)
- AGL (amylo-alpha-1,6-glucosidase and 4-alpha-glucanotransferase)
- SLC1A1 (solute carrier family 1 member 1)
- PTGIS (prostaglandin I2 synthase)
- ABCG1 (ATP binding cassette subfamily G member 1)

Down-regulated or lower (152):
ALCAM, APOD, ASF1B, ASPH, ASPM, ATAD2, AURKA, AURKB, BIRC5, BRCA1, BRIP1, BUB1, CCNA2, CCNB2, CCNF, CD24, CDC20, CDC25A, CDC45, CDC6, CDCA3, CDCA4, CDCA8, CDK1, CDK2,
CDKN2C, CDKN3, CENPA, CENPE, CENPF, CENPN, CENPU, CEP55, CHAF1A, CSE1L, CYP1B1, DBF4, DCK, DEK, DEPDC1, DHFR, DLGAP5, DNAJC9, DONSON, DSCC1, DTL, E2F8, ECT2, EXO1, EZH2,
FABP7, FANCI, FBXO5, FEN1, FOXM1, GINS1, GINS2, GTSE1, H2AX, H2AZ2, HJURP, HMGB2, IFRD2, KIF11, KIF14, KIF15, KIF18A, KIF18B, KIF20A, KIF20B, KIF23, KIF4A, LAMA3, LIG1, LMNB1,
MAD2L1, MARCKSL1, MCM10, MCM2, MCM3, MCM4, MCM5, MCM6, MCM7, MKI67, MSH2, MSH6, MYBL1, MYBL2, MYBPC1, NCAPG, NCAPG2, NCAPH, NDC80, NEIL3, NEK2, NEMP1, NET1, NSD2, NUP107,
NUSAP1, PARP2, PBK, PCLAF, PCNA, PEX11A, PLK1, PLK4, POLE2, PRC1, PRIM1, PTTG1, RACGAP1, RAD51, RAD51AP1, RAD54B, RANBP1, RFC2, RFC3, RFC4, RFC5, RNASEH2A, RRM1, RRM2, S100A7,
SHCBP1, SMC2, SMC4, SPAG5, SPC25, SPDL1, SPP1, STMN1, SUV39H1, SYNM, TACC3, TIMELESS, TMPO, TMSB15A, TOP2A, TPX2, TRIP13, TSPYL5, TTK, TYMS, UBE2C, UBE2S, UNG, USP1, VRK1,
YKT6, ZWINT
